ZNF362
Homo sapiens, CM4AI KOLF21J CRISPRi Gene Perturbation Atlas, Harmonizome

Up-regulated genes (252):
TACR2, SERPINB2, SPMIP7, GARIN6, REPS1, FCRLB, SLC35G5, KCMF1, PPM1N, DNASE1L2, DUSP13B, SLC26A1, LRIT3, GJA9, SLC6A20, GSDMC, C1QTNF8, PCDHGA4, FOLR3, DDX56, USP37, RSAD2, STING1, TREX2, DPF1,
SPATA3, TMEM63B, FHAD1, GAST, KHDC3L, RAD21L1, PALS1, SPEF1, IL15RA, ACE2, NUPR1, GPBP1L1, CABP5, CDRT15L2, COL6A5, SNAPC3, SRL, EDN3, PELO, ZNF239, KRT17, KAZALD1, UGT2B7, CTRC, OR6B1,
FUT3, CISD2, FAAH2, MAMLD1, TNNI2, ZNF705A, KHDC1L, BIN1, SERINC4, CHRM1, AMPD1, BMP3, ACYP1, CD33, MYO7B, TRAPPC6B, ACER1, LST1, COXFA4L3, PAQR6, TEX36, XKR3, SLC12A3, SLC7A13, TMEM42,
DHH, TNFRSF19, TMOD1, ZBTB10, CLEC5A, LMX1A, SP5, CTSE, ENOX1, CLRN2, GPRC5B, PLA2G4D, OTOR, GRXCR1, TYRP1, TRIM72, RAB11FIP4, ARL6IP6, ACY3, CARNS1, SLC2A5, OLIG3, TLR5, LRRC63, LOC124903372,
CD160, ODAPH, GPR12, SGCE, CHADL, CYP2A6, CCDC42, C9orf152, ETV2, LYPD1, CCDC187, TTLL2, IFT56, OXCT2, GBP1, PLGLB2, GDF9, EIF4EBP1, CCDC116, R3HDML, PTPRN2, CPLX4, CBLN2, TSSK1B, CIMIP2A,
PDCD10, ABI3BP, OIT3, CHI3L1, UGT1A8, IVNS1ABP, ANGPTL6, SYT15, WNT9A, YPEL1, TNR, PCDH7, SIL1, XAF1, SLC6A18, LONRF3, SLX1A, MGAT4B, NBDY, HCAR1, H2AP, FAM90A26, SLC6A12, CD69, DDX53,
ZNF71, C1QL3, COX11, PREB, FAM135B, CETN1, EPB41L5, SPRR2D, GLT1D1, RSPO3, MAGEB2, CSF3R, CPA1, SERPINB3, SNAI2, PRRT1B, SLC36A2, MARCHF8, UGT3A1, MYLK2, CLEC6A, ARHGAP9, HMX3, SLC36A3, SPINK7,
OPRL1, SLC25A52, VMA12, GADD45GIP1, FOXL1, ISM2, CD22, PCDHGB5, RSPH10B, IFT74, RNF25, C7, NPY2R, P2RY8, BFSP2, CTXND1, ADSS2, LCN1, GYPB, ANO9, FOLH1, GNPTAB, TET3, KCNC2, PLOD1,
TSKS, SLAMF1, CCNA1, KLF2, EPX, TAL2, CCL20, ZNF415, ZNF837, HLA-DQA1, MCCD1, GP2, SLC22A8, MILR1, RFNG, CLEC18A, CABCOCO1, IL31RA, CCDC9B, SNUPN, NT5C1B, ZNF316, ZC3H12D, DMAC1, AP5S1,
HPR, DAPK2, ASCL5, GOLGA8O, PREP, POF1B, TEX13B, SEC14L3, SFTPB, PTGS1, TUBA1B, GRIPAP1, ALG1L2, GLOD5, LBX2, ZNF648, WFDC6, GPRC5D, BDKRB1, SMLR1, NR4A3, DCTPP1, CPA2, MUC7, RNASE6,
LIPK, TAS2R1
